# LJP009 HEPG2 24H-ZM-447439-10

Organism: Homo sapiens
Source: Enrichr library LINCS L1000 Chem Pert
Set type: genes differentially expressed after treatment with a drug or compound
Resource: https://clue.io/

Up-regulated or higher (88):
- PTGS1 (prostaglandin-endoperoxide synthase 1)
- CLU (clusterin)
- HSD17B2 (hydroxysteroid 17-beta dehydrogenase 2)
- DDIT4 (DNA damage inducible transcript 4)
- KCND3 (potassium voltage-gated channel subfamily D member 3)
- IGFBP2 (insulin like growth factor binding protein 2)
- COL9A2 (collagen type IX alpha 2 chain)
- RAB4A (RAB4A, member RAS oncogene family)
- SLC7A11 (solute carrier family 7 member 11)
- DDX3Y (DEAD-box helicase 3 Y-linked)
- FOXO4 (forkhead box O4)
- TOX3 (TOX high mobility group box family member 3)
- GLUD1 (glutamate dehydrogenase 1)
- PHGDH (phosphoglycerate dehydrogenase)
- PPM1H (protein phosphatase, Mg2+/Mn2+ dependent 1H)
- FDFT1 (farnesyl-diphosphate farnesyltransferase 1)
- ZBTB38 (zinc finger and BTB domain containing 38)
- ZNF91 (zinc finger protein 91)
- SULT1C2 (sulfotransferase family 1C member 2)
- SOX9 (SRY-box transcription factor 9)
- WWOX (WW domain containing oxidoreductase)
- ALDOC (aldolase, fructose-bisphosphate C)
- GREM1 (gremlin 1, DAN family BMP antagonist)
- TMT1A (thiol methyltransferase 1A)
- PROM1 (prominin 1)
- HMGCS1 (3-hydroxy-3-methylglutaryl-CoA synthase 1)
- EMX2 (empty spiracles homeobox 2)
- PIR (pirin)
- BCL2A1 (BCL2 related protein A1)
- MMP12 (matrix metallopeptidase 12)
- SEL1L3 (SEL1L family member 3)
- EIF1AY (eukaryotic translation initiation factor 1A Y-linked)
- NSDHL (NAD(P) dependent 3-beta-hydroxysteroid dehydrogenase NSDHL)
- LY75 (lymphocyte antigen 75)
- PLEKHB1 (pleckstrin homology domain containing B1)
- MEIS1 (Meis homeobox 1)
- GPX2 (glutathione peroxidase 2)
- ATP9A (ATPase phospholipid transporting 9A)
- SPON2 (spondin 2)
- CERS6 (ceramide synthase 6)
- CTSD (cathepsin D)
- KDM5D (lysine demethylase 5D)
- APOE (apolipoprotein E)
- OLFM4 (olfactomedin 4)
- WIPI1 (WD repeat domain, phosphoinositide interacting 1)
- SPINK1 (serine peptidase inhibitor Kazal type 1)
- PRKAR2B (protein kinase cAMP-dependent type II regulatory subunit beta)
- ASNS (asparagine synthetase (glutamine-hydrolyzing))
- SOD2 (superoxide dismutase 2)
- NFKBIA (NFKB inhibitor alpha)
- RFX5 (regulatory factor X5)
- BTG2 (BTG anti-proliferation factor 2)
- TF (transferrin)
- MINDY1 (MINDY lysine 48 deubiquitinase 1)
- DIPK1A (divergent protein kinase domain 1A)
- CLGN (calmegin)
- FOLR1 (folate receptor alpha)
- PFKL (phosphofructokinase, liver type)
- FABP1 (fatty acid binding protein 1)
- NUPR1 (nuclear protein 1, transcriptional regulator)
- LSS (lanosterol synthase)
- PDCD4 (programmed cell death 4)
- FGG (fibrinogen gamma chain)
- BNIP3L (BCL2 interacting protein 3 like)
- RGS1 (regulator of G protein signaling 1)
- NRIP1 (nuclear receptor interacting protein 1)
- CDKN1A (cyclin dependent kinase inhibitor 1A)
- PDZK1IP1 (PDZK1 interacting protein 1)
- PTX3 (pentraxin 3)
- TSKU (tsukushi, small leucine rich proteoglycan)
- MMP7 (matrix metallopeptidase 7)
- DEPP1 (DEPP autophagy regulator 1)
- PSPH (phosphoserine phosphatase)
- ERBB3 (erb-b2 receptor tyrosine kinase 3)
- CFB (complement factor B)
- SERPINA5 (serpin family A member 5)
- SERPINA3 (serpin family A member 3)
- MSMO1 (methylsterol monooxygenase 1)
- TWF2 (twinfilin actin binding protein 2)
- LIPA (lipase A, lysosomal acid type)
- RPS27L (ribosomal protein S27 like)
- TTC3 (tetratricopeptide repeat domain 3)
- PIK3R1 (phosphoinositide-3-kinase regulatory subunit 1)
- NEDD9 (neural precursor cell expressed, developmentally down-regulated 9)
- SESN1 (sestrin 1)
- SCD (stearoyl-CoA desaturase)
- DHCR7 (7-dehydrocholesterol reductase)
- ELOVL6 (ELOVL fatty acid elongase 6)

Down-regulated or lower (58):
ACTA1 ACTG2 ALDH1A3 ANXA1 AQP1 ATAD2 CA2 CAV1 CCNA2 CD24 CDC20 CDK1 CEP55 CNPY3 COL6A3 CRABP1 CXCL12 CYTL1 ECM1 EMP1 EPAS1 EREG FHL1 GLIPR1 GPX3
GRWD1 IER3 IFITM1 IFRD2 IGHM IPO13 ITM2A KPNA2 MAD2L1 MCM4 ME2 MYO1B NUTF2 ODC1 PFKP PHLDA1 PLK1 PRDX2 RFC3 RGS5 RRM2 RUVBL2 SHC1 SLC27A3 TAGLN
TNC TNNT1 TRIP13 TSPAN7 UBE2C VCAN XIST ZWINT
